K562 TOREMIFENE CITRATE 1ΜM 24H
Homo sapiens, Enrichr library Sciplex Drug Perturbation Signatures 2025

Set type: genes differentially expressed after treatment with a drug or compound
Resource: https://jaspar.elixir.no/

Up-regulated or higher (500):
SRRM2, PDIA5, LYSMD3, SUMO2, MAP7, MON2, BTAF1, SSB, SARS2, H1-2, DCAF6, JUND, ZNF791, NARS2, ERP44, PRKAR2A, TMEM41B, IGF2BP1, WDR44, BSG, TRPS1, RIC1, GAB2, PHGDH, ATP5F1E,
KIAA0319L, THSD4, TUT4, CLASP2, ATP2A3, HCFC1, WDR82, NRIP1, KDM5B, TBC1D14, BRIP1, RPS28, IGSF1, ELL, STX5, MRPL13, N4BP2, ATP5MC3, RPL10A, BRWD1, TNKS2, AP1S2, KEL, RPLP1, JAK1,
ACER3, VCP, PLEKHA4, INVS, VPS13B, WASF2, EEF2, MICAL2, PTH2R, EPB41, USP2, ABCB9, COPA, USP14, ISG20L2, SLC43A3, NFX1, FBXW7, ELK4, STYXL1, ARHGAP6, CD55, ETF1, EDEM3, CHPT1,
NUDT3, MYADM, ATP7A, ATP6V0B, NEK7, STIM1, BCAP29, ELP4, SLC3A2, DNAJC7, NPM1, VWDE, HEMGN, U2SURP, GPBP1L1, MBTD1, AHCTF1, THRAP3, CARNMT1, NDUFAF6, PTBP2, COX4I1, AK1, CPED1, RABL6,
LCORL, BNIP3L, GSE1, CPEB1, CDC42BPA, AFMID, XPO6, VDAC2, RPS6, SPC24, LMAN1, ILF2, TSPAN5, MLXIP, SNX25, KIF21A, CCNI, RHOG, EPHB4, EIF3B, KHDRBS1, RPS14, CRK, RAB14, SFTPA2,
NOSTRIN, TAF2, RANBP1, COX8A, CYSTM1, GMPR, RPLP0, RPL32, FAM91A1, RPL5, COPE, AP2M1, XRN1, LMNA, SACK1A, ERBIN, STON2, USP9X, GMEB1, MCM4, UBE3C, GRAP2, ZEB2, HSP90AA1, VCL,
HINT1, KPNA6, THOC2, IMMP2L, SLC25A5, HEATR5B, ANTXR2, LRRC47, MAFG, PRR16, DENND1A, RAP1GDS1, SSX2IP, UBE2L3, SBNO1, CTSD, ITPR1, ZC3H18, YES1, TCOF1, SMYD3, MTDH, SEC63, ZMYND8, CLINT1,
SF3B5, ARHGEF2, FGF13, KIF2A, EYA3, WBP2, MTOR, ATF6, RPS21, TMED9, SCD, RPL8, ZRANB2, KIAA0232, GOLGA4, TBC1D22B, CSTF3, LRP10, SLC5A6, FNBP1, MYCBP2, NDUFA1, CCT2, DNAJC5, SEC13,
LOC112694756, HMBOX1, UBB, MARK2, YDJC, MFSD6, PRKACB, RAN, REPS1, CSNK2A2, TMBIM6, ANKRD11, HIPK2, DLG5, CCNT2, LONP1, DOCK9, SFT2D2, LRIF1, TMEM245, TANK, PFN1, PGK1, GABRG3, SPATS2,
SMG7, KIF5B, NAA25, DNAJC6, DEK, KDM2A, CSDE1, TPRN, MAP7D1, HSP90AB1, ZNF124, KRT18, COX5B, CACNA1C, ABL2, EIF2B3, DIAPH1, SLC2A3, FAM193A, NFIA, RPS17, SPTB, SON, CFAP161, STMN1,
TTBK2, KCNH2, MED27, SLC19A1, RPS23, FRYL, STXBP5, ABCF1, SLC35E1, DCAF7, PPM1G, COPB1, AXIN1, RPL15, CDC42, PHIP, AKAP9, DMXL1, PTK2B, KATNIP, SFT2D1, GAPDH, PDCD6IP, RPS27A, MAML3,
PPARGC1B, GALNT5, HDGF, DHX15, HDLBP, EIF3D, UBR2, NUCB1, PRELID2, GOLGB1, QSOX2, CELF2, RERE, PRPF8, ABI2, AKIRIN1, RERG, PDCD2, STK38, MFGE8, COG5, RORA, NCOA6, GLG1, KLHL20,
MTX2, ZNF143, TRIM33, TNFRSF10A, SYTL2, UBE2E1, SDCCAG8, PARD3, ZNF800, VAV1, MFSD12, SLCO2B1, NFE2L2, NEK1, TNRC6B, TRAP1, SIK3, RPLP2, DCP1A, SP3, KIAA1958, SBF2, SOX6, RLF, GDNF,
MACO1, CHD4, ATP5F1B, DCHS2, PIEZO1, CDCP1, UBXN7, SDHB, FTL, ATRX, CAVIN1, CMIP, IGFBP4, PAPOLA, MBOAT7, GBE1, LRP12, TTC21B, EXOSC10, GIGYF2, PITX1, PTPRR, TAPT1, NUP62, CANX,
ELOVL1, FBXO17, DYM, RSL1D1, PCNT, LDHA, WWC2, PTP4A2, TLN1, SETX, PLOD1, IGF2R, HUWE1, COP1, ELF2, PUM1, RAB3GAP2, ATP1A4, MINK1, BRD4, RFX3, AGO2, SYNJ2, TUBB6, DEPDC5,
MORF4L1, RAB31, IARS1, COX7C, ZMYM4, EPS15L1, HYOU1, CELF1, HM13, HBG2, RPS2, MAX, ADD1, STAT5B, TGFB1, BRI3BP, TMEM120B, TRIM56, PRAME, PPHLN1, SRGN, ORAI2, ANKRD12, ANKRD17, TUFM,
AP2A1, HNRNPR, MYO9B, METTL2B, ZNF106, B2M, PCMT1, CREB3L2, KTN1, DENND4A, ZNF644, KIFAP3, APLP2, SORCS1, CALU, EIF4G3, RPL28, STAT3, PGPEP1, MYSM1, ZFR, NBEAL1, TTC3, PPIL4, ATP6V0A1,
CDK19, TOP2B, MSN, SEPTIN6, EIF3I, PUM2, NEMF, KMT2C, MAN1A1, PPP1R12C, FKBP14, CYB5R4, PRR14L, AFG2A, CALR, TUBA1B, NECTIN2, RPS11, BLVRB, BAZ1B, MUSK, HBG1, NPEPPS, TFAM, PABPC1,
TAGLN2, HELZ, FTH1, KAZN, AKAP1, SREBF2, SF3B1, GMNN, RPL23A, CD59, UBE2D3, GLYR1, LRCH1, SLC27A4, GATA1, RPSA, UBR4, SCAF4, BDP1, SFPQ, LNPK, CUL5, SORT1, P4HA1, ZNF121,
RPL30, PI4KA, SEM1, YWHAE, FAM78A, PUM3, CSPP1, LRRC41, PHACTR2, SFMBT2, HNRNPA2B1, SNAPC4, RPL31, SLC25A25, PRRC2C, NPLOC4, BCLAF1, UHMK1, DSCAM, DLG1, EPS15, GALNT11, UQCRC2, BMAL2, INO80

Down-regulated or lower (500):
AAK1, ABCA7, ABL1, ABO, ACACA, ACOT7, ACSS2, ACTN4, ACTR2, ACVR1, ADAMTS14, ADCY8, ADGRB3, ADGRV1, AFF1, AGAP1, AGFG1, AGPAT4, AIG1, ALDH1A2, AMBRA1, ANAPC5, ANKRD10, ANKS1A, ANXA7,
AOPEP, AP2B1, APBA2, AQR, ARHGAP11A, ARHGAP21, ARHGEF11, ARHGEF12, ARID1A, ARIH1, ARL15, ARL8B, ASH2L, ASPM, ATAD2, ATF7IP2, ATG10, ATG7, ATXN2, B4GALT5, BCAT1, BCL2L1, BCL7C, BCR, BICRAL,
BRCA1, BTBD1, BTBD7, BTF3L4, CAB39, CAPRIN1, CAPZA2, CARD11, CASK, CCDC57, CCDC91, CCNA2, CCNF, CCNY, CCSER2, CCT3, CDC25C, CDC42SE2, CDC45, CDCA2, CDK7, CDK8, CDKAL1, CDR2, CENPF,
CEP128, CEP135, CEP85, CFAP251, CHCHD3, CHEK2, CHMP4B, CHST11, CLASP1, CLTC, CNOT10, COASY, COL6A5, COMT, CRADD, CRBN, CRPPA, CSE1L, CTSC, CUX1, CWF19L2, CYRIB, CYTH3, DAPK1, DARS1,
DCAKD, DCTN4, DDB2, DDX10, DEPDC1B, DFFA, DGCR2, DGCR8, DGLUCY, DHDDS, DHX9, DIAPH3, DIS3L2, DLGAP3, DMTF1, DNAJC1, DNM2, DRC8, DSTYK, ECE1, ECHDC1, EEF2K, EEIG2, EGLN1, EHBP1,
ELOVL5, ENOSF1, EPAS1, EPRS1, ESCO1, EXOC4, EZH2, FAF1, FAM13A, FAM171A1, FAM178B, FAM222B, FANCD2, FBXL13, FBXO28, FBXO42, FBXO5, FBXW11, FCHSD2, FDPS, FHIT, FLNA, FNBP4, FOXP1, FUCA2,
FYCO1, GALNT2, GART, GATAD1, GATD1, GFOD1, GNAQ, GNB1L, GNPDA1, GOLGA2, GPATCH4, GPC5, GPSM2, GRB2, GSK3B, GSR, GSTCD, GTF2I, GTF2IRD1, H4C8, HDAC8, HERC1, HERC4, HIBADH, HIP1,
HNRNPD, HNRNPUL1, HOMER1, HOXB3, HP1BP3, HS2ST1, HS3ST3A1, HSPD1, IBTK, ICA1, IFT140, IFT25, IFT56, IFT88, IGF2BP2, IKBKB, IKZF1, IMMP1L, INPP5B, IQGAP1, ITCH, ITFG2, JMJD1C, KAT2B, KAT6A,
KATNA1, KATNBL1, KCNH5, KCNQ5, KDELR2, KIF11, KIF13A, KIF14, KIF18A, KIF20B, KIFC3, KLHL22, KMT2A, KMT5B, KNL1, KNOP1, LARP1B, LARP4B, LCOR, LDLR, LIMS1, LRP8, LRRFIP2, LTBP1, LUC7L,
LUZP1, LYN, MACF1, MAML2, MAP2K1, MAP4, MAPK1, MAPK8, MARCHF3, MAST2, MAST4, MCM9, MED15, MEF2C, MELK, MFN2, MFSD2B, MGA, MIB1, MKI67, MKLN1, MTMR2, MYO16, MYO1D, NAPG,
NCALD, NCAPD2, NCKAP1, NCOA2, NCOR2, NDC1, NEBL, NETO2, NIPA1, NLK, NOL10, NOL4L, NOP58, NSD2, NSMCE2, NSRP1, NUFIP2, NUMB, NUP107, NUP160, NUP210, NUP214, NUP35, NUP58, NUP98,
OCIAD1, OGA, OSBPL8, PARD3B, PARK7, PARN, PBRM1, PCDH9, PCED1B, PCM1, PCSK7, PDE8A, PDS5A, PDSS2, PDZD8, PHF3, PHKB, PICALM, PIF1, PIP4K2A, PIP5K1B, PITPNA, PITPNB, PKIB, PKN2,
PKNOX1, PLAGL1, PLCL1, PLIN4, POLA2, POLR1B, POLR3H, PPIB, PPM1B, PPP1R8, PPP3CB, PPP6R2, PREPL, PRKAR2B, PRKCA, PRKCB, PSME3IP1, PTER, PTPRJ, PUS7, QSER1, R3HDM1, RAB11FIP1, RAB27A, RAB7A,
RACK1, RAD54L2, RBBP4, RBBP5, RBFOX2, RBL1, RBM33, RBPJ, RCC2, RELN, RESF1, REST, REV3L, RFWD3, RHBDD2, RHCE, RHOA, RHOT1, RICTOR, RIOK1, RIPOR3, RNF149, RNF157, RNF168, RNF216,
RNF217, RNF38, RPL3, RPL9, RRP12, RTN3, RTN4, S100PBP, SAFB2, SAMD4A, SAMSN1, SATB2, SBNO2, SCAI, SCARB1, SCFD1, SCMH1, SCN9A, SDHAF3, SEC11A, SEMA3A, SENP5, SEPTIN7, SEPTIN9, SERINC3,
SESN2, SETD2, SETD5, SFXN1, SGMS1, SHLD2, SIPA1L1, SLC20A2, SLC22A23, SLC22A4, SLC25A12, SLC25A13, SLC25A21, SLC25A37, SLC29A2, SLC35D4, SLC7A11, SLC9A8, SLF2, SLTM, SMARCA4, SMARCB1, SMIM44, SND1, SNX1,
SNX29, SOS1, SOS2, SPATS2L, SPG11, SPIDR, SPOP, SRGAP2C, SSBP3, ST3GAL2, ST3GAL3, STAG2, STAMBP, STIP1, STK4, STXBP4, SUSD1, TACC1, TAF1, TAF15, TAMM41, TASOR2, TBC1D22A, TBL1X, TCF12,
TENT2, TEX2, TFCP2, TFDP1, THEM4, TICRR, TIMP1, TJP1, TLK1, TM9SF2, TMEM123, TMEM167A, TMEM50A, TMOD3, TNKS, TNPO2, TNPO3, TNRC18, TNRC6A, TOP2A, TPCN1, TPR, TRA2A, TRAK1, TRAPPC12,
TRAPPC9, TRIM27, TRPC4AP, TRRAP, TSLIG1, TTC38, TTF2, TTL, TUBB4B, TWSG1, TXN2, TXNIP, TYW1, UBA2, UBE2D2, UBE2G1, UBE2H, UBE3D, UIMC1, UQCRH, USP15, USP3, USP34, USP49, USP6NL,
VAPB, VIM, VKORC1L1, VPS37A, VRK2, WDR27, WDR7, WRN, WWOX, XPO1, XPO4, XPO5, XRCC4, XYLB, YARS1, YEATS2, ZC3H7B, ZC3HC1, ZDHHC14, ZFPM2, ZMIZ1, ZNF292, ZNRF3, ZRANB3, ZSCAN5A
